Riodipine
Homo sapiens, Enrichr library LINCS L1000 Chem Pert Consensus Sigs

Set type: genes differentially expressed after treatment with a drug or compound
Resource: https://maayanlab.cloud/sigcom-lincs/#/Download

Up-regulated or higher (247):
ACSL5 ACTA1 ACTA2 ADCY7 ADD3 ADM AK1 AKAP12 ALG8 ANKRD46 ANP32E ANXA1 ANXA2 AP1S2 AP3S1 APCS APOA2 ARHGEF6 ASPH ASRGL1 ASS1 ATP1A2 ATP5IF1 AZIN1 BAD
BAG2 BAMBI BID CADM1 CAPN3 CARD8 CARMIL1 CAV1 CCNG1 CDH1 CDKN3 CDO1 CEBPB CES1 CFI CHEK2 CMTM6 COA1 COTL1 CP CPB2 CSPG5 CSRP2 CTSV CUX2
CYBA DAPK1 DCPS DCXR DEFB1 DHRS2 DKK1 DLX5 DMTF1 DUT DYNLRB1 EEF1A2 EGR3 EIF5A ELOVL2 EMP2 ENPEP EPCAM ETFB EYA2 FABP7 FAIM FGB FOLR1 FOSB
FZD6 G0S2 GAD1 GAMT GATM GDF15 GGH GLO1 GLUL GMPR GNG11 GPC3 GPR37 GPX4 HACD1 HACD3 HEY1 HILPDA HLTF HMGN1 HMGN3 HOMER1 HPRT1 HSDL2 HSPB8
HTATIP2 IGF2BP3 IKZF1 INHBB INTS8 ITGAE JPT1 KDM3A KIAA0232 KLF10 KRT19 KRT23 LAMP5 LDB2 LGALS3 LMO2 LOX LSM5 LYZ MACF1 MARCKS MDFIC MDK ME2 MEF2C
METRN MFAP3L MKNK2 MNAT1 MRPL12 MRPL23 MSX1 MT1M MXRA7 MYBL1 MYBPC1 MYL6B MYL9 N4BP2L2 NCALD NCOA1 NDP NDUFA3 NDUFC1 NME4 NR2F1 NR3C1 NRN1 NXF3 OLA1
OLFM1 OLFML3 OPHN1 P4HA1 PABPC4 PAN2 PDLIM3 PIGF PIR PLAAT4 PLEKHJ1 PLIN2 PLK1 PLLP PLPP2 PLPPR4 PNN POLR2I POPDC3 PPIE PRKD3 PRODH PSAT1 PSMA7 PSMD4
PTDSS1 PTTG1 RAB25 RALBP1 RCN1 REX1BD RGS10 RIDA RNASET2 RND3 RPL39L RRAGA RRAGD RRS1 RTN2 RUNX1 RUVBL1 S100A10 S100A4 SALL1 SCD5 SCGB1D2 SCGB2A1 SELENOW SERPINF1
SIRT3 SLC15A2 SLC16A5 SLC2A5 SLC35G2 SLC67A1 SLC6A1 SNAP25 SNCA SOX17 SPAG4 SPP1 SPRED2 STC1 STMN1 STXBP6 SYT17 TAF10 TCTN2 TFPI THOC7 TIMM17B TMSB15A TNNC1 TNNT1
TOX TPD52 TPGS2 TRIP6 TSPAN13 TSPAN8 TTN UBE2E1 UBE2S UCP2 UGCG UGDH USP6NL VDAC1 WEE1 YES1 YTHDF1 YWHAE ZBTB18 ZNF106 ZNF395 ZNF589

Down-regulated or lower (248):
A2M, ADAMDEC1, ADGRG1, AHNAK2, AMIGO2, ARHGAP22, ARNT2, BAX, BCAP31, BCL2A1, BMP4, BPIFA1, C2CD2, C2CD5, CA12, CALML3, CAMSAP2, CCDC47, CCL19, CCR2, CCR7, CD19, CD1D, CD40, CD52,
CD79A, CD9, CDCA4, CEACAM7, CFP, CHGB, CKAP4, CLCA1, CLCA2, CLCA4, CLU, COL4A5, COL4A6, COL9A2, COPA, CPA3, CPB1, CTSK, CWH43, CXCL1, CXCL10, CXCL11, CXCL2, CXCL3, CXCL6,
CYP17A1, CYP1B1, CYP27B1, CYP51A1, DCLK1, DHCR24, DHCR7, DIXDC1, DLST, DNAJB9, DNAJC12, DNM3, DOCK10, DSC2, DSC3, DSG3, DUOX2, EFNB2, EIF2AK3, ETNK1, FABP4, FADS2, FAT2, FBN2, FCER1A,
FGL2, FIS1, FN1, FRZB, G6PD, GADD45A, GALNT14, GCH1, GIPC2, GLS, GPER1, GRIA2, HGSNAT, HMGCS1, HSD3B2, HSPG2, ID2, IDI1, IFI44L, IFITM3, IGLL1, IKBKE, IL18, IL7R, ILF2,
INAVA, INHBA, INSIG1, IPO13, IRS2, ISG20, IVL, JAG1, JCHAIN, JUP, KLRB1, KRT14, KRT16, KRT6A, KRT6B, KRT81, L1CAM, LDOC1, LGALS2, LGALS3BP, LITAF, LPAR6, LRIG1, LRP2, LRRC19,
LTBP2, LY6D, LYPD3, MAGEA3, MAGEA6, MAGED1, MAOA, MAP4K4, MAP7, MCOLN1, MMP10, MMP7, MRPS35, MS4A1, MS4A12, MSMB, MSMO1, MT1X, MUC2, MUC4, MUC5B, MX1, MYC, MYO1D, MZB1,
NACC2, NGDN, NKX3-1, NSDHL, OLFM4, ORC1, OXA1L, PCGF2, PCNA, PCP4, PDE4D, PDGFC, PDHX, PDZK1IP1, PI3, PIGR, PKP1, PLA2G7, PLAT, PLEK2, POU2AF1, PPIB, PRKACB, PRUNE2, PTGFR,
PWP1, PYGB, RAD23B, RDH11, RELB, RFTN1, RGS5, RHCG, RIN2, RNF144A, RNF19B, RRBP1, RTN1, S100A9, SC5D, SCG5, SEC31A, SEMA4C, SERINC5, SERPINB3, SERPINB4, SH3BGRL, SHB, SIRT1, SLC12A2,
SLC26A2, SLC44A4, SLC6A8, SLCO3A1, SMAD7, SMPDL3A, SOAT1, SOCS1, SOX9, SPIB, SPINK2, SPOCK1, SPRR1B, SQLE, SSBP2, STAB1, STK38, STK38L, SUSD4, TACC1, TACC2, TFB2M, TFEC, TFF1, TKTL1,
TLE4, TLR4, TM4SF1, TMX4, TNFRSF17, TNS1, TOX3, TPSAB1, TPSB2, TRIB3, TSPAN1, TUBA1A, TUBB4A, TXNIP, UBB, VCAM1, VPREB3, ZC3H12A, ZMIZ1, ZNF185, ZNF468, ZNF750, ZNF91
